Organism: Mus musculus
Source: Enrichr library RNAseq Automatic GEO Signatures Mouse
Set type: genes differentially expressed between conditions of a GEO RNA-seq study

Up-regulated or higher (250):
1700020L24Rik, 4930523C07Rik, 9930111J21Rik2, A630001G21Rik, Abca13, Abca9, Acox3, Acsl1, Adam19, Adgre5, Adgrg5, Ago4, Ahnak, AI607873, Ak8, Alpk1, Angpt4, Aoah, Ap1s2, Apba1, Apbb1ip, Arel1, Arhgap4, Arhgef18, Atg9a,
AW554918, BC035044, BC037034, BC094916, Bcl2, Bcl6, Brsk1, Btg2, C1qb, Camk2d, Cast, Cav1, Ccdc125, Ccdc88c, Cd163, Cd180, Cd33, Cd74, Cd84, Cdk19, Ceacam1, Cep350, Cfh, Chdh, Chil3,
Chil4, Chst15, Clec4b1, Clec7a, Cnn2, Colec12, Crebrf, Csad, Csgalnact2, Ctdsp2, Ctns, Ctse, Ctsh, Ctss, Cxcr4, Cyp2ab1, Cyp4f18, Dedd2, Dmrtb1, Dnah8, Dnajc13, Dock10, Dstyk, Dusp1, Dynlt1-ps1,
F13a1, F5, Fam13b, Fcna, Fes, Fgd4, Fli1, Flna, Fn1, Fnbp1l, Fnip1, Fos, Foxn3, Frmd4b, Fry, Fyb1, Gm10097, Gm10693, Gm12751, Gm13394, Gm14335, Gm15036, Gm15480, Gm15711, Gm18827,
Gm21370, Gm45062, Gm650, Gm7694, Gm9529, Gpr160, Gpr183, Gria3, Grk3, Gvin3, H2-Aa, Hdac9, Hdgfl3, Hdc, Htra3, Hvcn1, Ifi209, Ifi211, Ifitm6, Ighv1-74, Il2rb, Il6ra, Inpp4a, Inpp4b, Irf2bp2,
Irf5, Irf8, Itgam, Itpkb, Jaml, Jun, Kirrel3, Klf2, Klf6, Klhl18, Klhl24, Klhl6, L1cam, Ldlrad3, Lifr, Lilra6, Lyst, Lyz2, Macf1, Man2b1, Marchf1, Mctp1, Mefv, Mpeg1, Mrtfa,
Ms4a4c, Ms4a6b, Ms4a8a, Myo1f, Myof, Napsa, Nav2, Nbeal2, Ncam1, Ncr1, Nfam1, Nr2c2, Ear2, Oprm1, P2ry10, Pcp4l1, Phf11b, Phka2, Pias1, Pid1, Pik3ip1, Pira2, Pirb, Plbd1, Plcb2,
Pld4, Plpp7, Pram1, Prkcb, Prkcd, Ptpn22, Ptpro, Rab2b, Rap1gap2, Rapgef6, Rcsd1, Rgmb, Rgs2, Rhob, Rin3, Rnf111, Zfp36, Rnf144b, Rnf169, Rnf38, Rnf43, RP24-548A13.3, Rpl17-ps10, Rps6ka5, Rtn1,
Sele, Sell, Sla, Serinc3, Serpinb10, Sh2b3, Siglecg, Sirpa, Sirpb1c, Sirpd, Slc12a6, Slc22a15, Gda, Slc26a8, Slc36a1, Slco4c1, Slfn1, Smarca2, Smim5, Sorl1, Sos2, Sp100, Spi1, Stk10, Stom,
Stxbp6, Suco, Sulf2, Sult1c1, Syne1, Tcp11l2, Tdrd9, Tet2, Tgfbi, Tgtp1, Tlr13, Tlr7, Tmem170b, Tmx4, Tut7, Vsig10l, Xiap, Xylt1, Ypel2, Zbed6, Zeb2, Zfp644, Zfp773, Zkscan4, Zyx

Down-regulated or lower (250):
Cish, Gcsh, Rps2-ps10, Dynlt1f, Ifi27, Cstb, Rpl24, Romo1, Rpl27a, Tcp1, Slc39a1, Egfl7, Rpl27, Gm10076, Ca12, Gm13772, C1qbp, Sec61g, Rps27l, Atp5if1, Tomm20, Timm8a1, Fau, Tmem70, Elob,
Ndufb5, Ccng1, Eprs1, Uba52, Sar1b, Lrpprc, Uqcrq, Ppil1, Mydgf, Rplp1rt, Eef1g, Psat1, Tstd3, Rpl18, Txnl1, Atp5mc1, Rpl35rt, Psma1, Park7, Uqcrh, Nme1, Uba52rt, Gm11478, Ccdc25, Rpl13,
Spint1, Gm6166, Idh2, Churc1, Rpsa, Pebp1, Rps12-ps3, Rps15, Rps21, Pfdn1, Fen1, Psmb3, Psmb1, Mrip-ps, Galk1, Gclm, Rps28, Rpl7, Mcfd2, Hsp90ab1, Fth1, Rpl34-ps1, Zfp593, Slc25a33, Rps20,
Mdh2, Eif2s2, Rpl26, Dab2, Cisd1, Gm6681, Ccdc122, Lsm5, Mthfd2, Gm9794, H2-T13, Eef1b2, Rpl37, Selenoh, Shmt2, Yars1, Pla2g12a, Spcs2, Sod1, Rps2, Dynll2, Rpl36, Polr2c, Mrpl34, Rnf113a1,
Rps26, Pck2, Tars1, Gstp1, Cep89, Mrpl21, Chchd2, Gm15807, Esd, Mrpl16, Nars1, Phf10, Rpl27-ps3, Cox6b1, Gm14494, Rpl34, Rpl8, Snx2, Atp5me, Mrps26, Hax1, Gm6311, Ghitm, Polr2g, Ndufb6,
Timm17a, Scd2, Prdx3, Tmem97, Gm4332, Xpot, GM20390, Mrpl40, Cox5a, Atp5mc3, Cdv3, Atp5f1e, Mrps16, Slc25a39, Bst2, mt-Nd3, Fabp5, Gtf2e2, Vma12, Rexo2, Snrnp25, Fam162a, Psmb5, Ndufc1, Zmat2,
Rplp1, Acsl3, Odad4, Sec61b, Synb, Pfdn2, Hars1, Hmgn1, Asns, Tufm, Metrn, Slc25a4, Rpl41, Timcc, Farsb, Gm10177, Dbi, Rpl37rt, Ran, Ndufb9, Rps5, Rpl13a, Polr2i, Txnl4a, Eloc,
Snf8, Eif3i, Smco4, Ppa1, Lgals1, Hsbp1, Glrx3, Gm11942, Ndufa13, Phgdh, Rpl28, Polr1d, Pim1, Mif, Hspe1, Fkbp11, Zfas1, Uqcr11, Exosc2, Bax, Nsun2, Gm7536, Hprt1, Ifitm1, Socs2,
1810009A15Rik, Pam16, Rhoq, Tubb4b, Eef1d, Bag2, Ostc, Cops2, Rpl37a, Ctsz, Psmb6, Rpl36-ps12, Ndufab1, Snx5, Slc7a5, Rps16, Rps10, Krtcap2, Hspa9, Spryd7, Rplp2, Bcat1, Uqcr10, Rpl38, Atp5po,
Ndufa2, Zng1, Nutf2-ps1, Gm9790, Atp5pf, Higd1a, Pir, Rpl29, Ndufa5, Mix23, Hspd1, Ndufa11, Srp14, Atf4, E2f4, Nme2, Mrpl12, Nhp2, Ldha, Ndufs5, Ndufb7, Timm8b, Odc1, Cox6a1, Dus1l

Gene list: Mll-Enl Induces Mixed Lineage GSE84988 2
Study: GSE84988
